Gene list: CPC009 PC3 6H-compound 58-10.0
Species: Homo sapiens
Database: Enrichr library LINCS L1000 Chem Pert
Set type: genes differentially expressed after treatment with a drug or compound
Resource: https://clue.io/

Up-regulated or higher (6):
CEP72, ADAMTS8, CENPN, SMNDC1, PREPL, PTK2B

Down-regulated or lower (3):
AGO2, MPP3, OXCT1
